Organism: Homo sapiens
Source: Enrichr library Sciplex Drug Perturbation Signatures 2025
Set type: genes differentially expressed after treatment with a drug or compound
Resource: https://jaspar.elixir.no/

Up-regulated or higher (499):
AAK1, ABCC1, ABL1, ABL2, ACADVL, ACER3, ACIN1, ACVR1, ADAM10, ADD1, ADIPOR2, AFF1, AFG2A, AFTPH, AGAP1, AGAP3, AGFG1, AGK, AGO3, AGPAT3, AHI1, AIG1, AMBRA1, ANK1, ANKIB1,
ANKS1A, ANO6, ANXA7, AP1G1, AP2A2, APOE, APOLD1, AQR, AREG, ARHGAP18, ARHGAP28, ARHGAP4, ARHGAP6, ARL5A, ARPC4-TTLL3, ASCC1, ASH1L, ASPH, ASPM, ASXL2, ATOSA, ATP11B, ATP13A3, ATP2B1, ATP6V0A1,
ATP6V1C1, ATRX, AVIL, B2M, BACH2, BAZ2B, BBX, BCL2L1, BCLAF1, BICD1, BLTP2, BLVRB, BMAL2, BMP2K, BRAF, BTN3A3, BUB1, C1RL, CALR, CALU, CAND1, CANX, CAPZB, CATSPERB, CCDC88A,
CDC42BPA, CDCP1, CDH12, CDYL, CEP128, CEP170, CEP350, CEP44, CEP85L, CEPT1, CHD4, CHEK1, CHST11, CLIC1, CLIC4, CLIP1, CLSTN1, CMIP, CNST, CNTN5, COG5, COP1, CPEB4, CRADD, CREB1,
CREG1, CSTPP1, CTSH, CUL3, CUX1, DCAF6, DCAF7, DCP2, DDX18, DENND1A, DENND4A, DFFA, DIAPH1, DIP2B, DIS3L2, DLG1, DLGAP3, DLGAP5, DMD, DNAJB6, DNAJC2, DOP1B, DYRK1A, EGFL7, EIF3L,
EIF5, ELOF1, EMSY, ENOX2, EPB41, ERBIN, ERO1A, ESRRB, ESYT1, EXOC4, EZR, FAM13A, FAM13B, FAM193B, FBH1, FBXL20, FBXO34, FBXW7, FER, FNDC3A, FNDC3B, FOSL1, FOXK2, FRYL, FTH1,
FTL, FYCO1, GAB2, GABRA3, GALNT10, GALNT2, GALNT5, GANAB, GATA1, GATAD1, GATAD2B, GCNT2, GFOD1, GLB1, GLE1, GM2A, GNGT1, GPC5, GSE1, GSPT1, H2AZ2, H3-3B, HACD3, HBG1, HDAC2,
HDAC4, HELZ, HERC4, HIVEP1, HM13, HMOX2, HNRNPA0, HNRNPM, HPCAL1, HSPG2, HUWE1, HYCC1, HYOU1, IARS1, IGF2BP1, IGF2BP3, ILRUN, INO80D, INTS9, INVS, IQGAP2, JARID2, KARS1, KBTBD2, KCNQ5,
KDELR2, KDM6A, KHDC4, KHDRBS1, KIAA1958, KIF13A, KIF13B, KLHDC10, KLHL24, KMT2C, KMT2E, LAMB1, LARP1B, LASP1, LCA5L, LCMT1, LCORL, LIN28B, LMO4, LONP1, LRBA, LRCH3, LRPAP1, LRRC7, LTBP4,
LUC7L3, LYN, LYPLA1, LYRM4, MAD1L1, MAML2, MAN1A1, MAN1A2, MAPK1, MAPKAP1, MARCHF7, MAU2, MBD5, MCPH1, MDH2, MED13, MEIS2, MGAT5, MKLN1, MLLT10, MMP12, MPZ, MSI2, MTDH, NAA10,
NADK, NAE1, NCOA2, NCOA6, NDUFS7, NFAT5, NFATC3, NIPBL, NMU, NOL10, NPEPPS, NPRL3, NQO2, NR6A1, NSD1, NSD2, NUB1, NUCB2, NUCKS1, NUFIP2, NUMA1, NUP153, NUP43, NUP62, ODR4,
OGA, ORAI2, OSBPL8, P3H1, P4HA1, P4HB, PARP4, PBRM1, PCBP2, PCM1, PCMTD1, PDIA6, PDLIM5, PGPEP1, PHACTR2, PHF19, PHF21A, PHLPP2, PHTF2, PI4KA, PIAS2, PIGU, PLA2G12A, PLD3, PLIN2,
PMEPA1, PNPLA8, POGLUT3, POLK, POTEF, PPM1B, PPM1F, PPP1R12B, PPP1R9B, PPP3CA, PRDM2, PRKCA, PRKCB, PRKCE, PROC, PRR14L, PRRC2B, PSMD5, PSME3IP1, PTGES2, PTP4A2, PTPN7, PTPRJ, PTTG1IP, PXDN,
RAB31, RAB3GAP1, RAB8B, RAD51C, RAPGEF2, RB1CC1, RBM23, RBM33, RBM39, RCOR1, RCSD1, RESF1, RFX1, RLF, RNASE3, RNF145, RNF213, RNGTT, RPL13A, RPL15, RPL18, RPL37A, RPL5, RPLP0, RPLP1,
RPN2, RPS11, RPS12, RPS13, RPS21, RPS27A, RPS29, RPS3, RPS5, RPS6KC1, RPTOR, RSPH3, RTN3, RUNX1, SAFB2, SAP130, SBNO1, SCAF1, SCD, SCMH1, SCN9A, SCYL2, SDC3, SEC16A, SEC24A,
SELENOI, SEM1, SEPTIN6, SEPTIN7, SET, SF3B3, SFMBT2, SFTPA2, SH3BGRL3, SIRAL2, SLC20A1, SLC2A3, SLC31A1, SLC35F5, SLC38A2, SLC38A5, SLC39A14, SLC44A2, SLC7A11, SLTM, SMAD5, SMARCC1, SMC4, SMCHD1, SMG1,
SMIM44, SMURF1, SND1, SNX14, SNX6, SORCS1, SORT1, SPTA1, SPTBN1, SRP72, SSR2, STAU2, STK40, STRN, STT3A, STT3B, STXBP5, SUMO2, SUSD1, SWT1, TAF7, TAMM41, TAOK3, TARS1, TBL1XR1,
TCF12, TCF20, TENM1, TGFBR3, THOC2, TIMP1, TK1, TMED8, TMEM117, TMEM59, TNFRSF10A, TNFRSF1A, TNFRSF1B, TOM1L2, TPD52L1, TPI1, TPST2, TRAP1, TRAPPC9, TRIM13, TRIM27, TRIM56, TRIP11, TRUB2, TTBK2,
TTC27, UBAC1, UBC, UBE2E1, UBE2G2, UBE2L3, UBE2M, UBE3C, UBN2, UBR3, UBXN7, UQCR11, USP12, USP15, USP53, USP9X, VCP, VHL, VIM, VIRMA, VPS26A, VPS41, VPS45, VPS53, VWDE,
WDSUB1, WNK1, XIAP, XKR3, XRRA1, YY1, ZBTB43, ZC3H15, ZC3HAV1, ZCCHC7, ZDHHC17, ZFAND3, ZFP36L1, ZFR, ZMYM2, ZMYM4, ZNF175, ZNF394, ZNF496, ZNF562, ZNF586, ZNF655, ZNRF1, ZZZ3

Down-regulated or lower (499):
DTNBP1, HSPB1, ATF7IP2, MEF2C, CELF2, HIBADH, MYCBP2, HELQ, KPNA2, SSBP1, PIK3R4, KIAA0319L, JAK1, NAA50, SLMAP, TNKS, RMND1, UBXN2A, RCC1, SLC6A8, PPA1, MRPS31, NUP107, CPED1, R3HDM1,
PKIB, TTC7A, HECTD4, STON2, MPZL1, ERGIC1, NF2, ABHD3, NRDC, MMAB, DHX37, NUP50, RPS16, CYRIB, CDC14A, ARHGAP11B, ACSM3, TBC1D32, PIBF1, MCAM, RFX7, EHBP1, QRICH1, ATAD5, RETREG3,
ASCC3, AP2B1, CLINT1, MACROD1, TANC2, DDX46, LDLRAD3, TEX10, AGO2, NOP58, NUP160, GATD1, SLC30A6, DPY19L3, JMJD1C, TPT1, HEATR1, SLC25A25, DDX10, CNNM2, PI4KB, STIP1, ENKUR, GNPDA1, GTF3C2,
MAP4, CAPZA1, PDS5B, CARS1, CORO1C, SERINC1, HSPA4, SLC9A1, AP3D1, ICE2, TET3, YWHAE, EIF3J, GLYR1, CHCHD3, NAP1L4, PRELID2, LCOR, FDXR, ADGRB3, MED13L, FUT8, TMEM135, PDS5A, MRTFB,
POLH, INSIG1, CR1L, ARIH1, METTL8, DKC1, VPS72, PUM3, TSLIG1, HSP90AB1, CORO2A, ANP32B, AFF4, SLC12A6, SRSF11, STIM1, MZT2B, SLC25A21, MYO19, LOC112694756, NLN, KPNA6, SENP5, REV3L, ATG7,
PHF3, AFMID, PRIM2, MED14, HYCC2, PTEN, FLNA, PARD3B, PLCB1, MDN1, BABAM2, POM121C, RPS19, CTNNA1, PTMA, MTREX, NUP42, CFAP20DC, DHCR24, ITFG1, SYNRG, PAICS, ZNF292, GPATCH2L, SQSTM1,
UBP1, ADGRV1, PKP4, G3BP1, KRIT1, STAG2, GNA12, CDC27, TBC1D5, YTHDF2, TAF3, RSBN1L, DHX15, CDCA2, TAC4, KLHL22, MTHFR, PCCA, RHEB, PHF14, PSMA2, ASAP1, RBM4, MAP7, TUBB,
KIDINS220, GAPDH, HNRNPLL, TMEM38B, IMMP2L, BCAS3, EFTUD2, GEN1, FANCD2, GLG1, BMPR1A, MRPS25, FAM222B, SAMSN1, FHIT, IPO7, RYBP, MND1, ECHDC1, VPS29, RHOA, MYO16, AP2A1, TMEM164, LSM14A,
CYTH1, SECISBP2L, TGOLN2, TNPO3, APTX, FOXP1, VPS13A, MECP2, OGFOD3, MKI67, CTNNBIP1, AGO1, CLASP1, CAB39, COASY, UBR5, AGPS, METTL16, GIGYF2, TNRC18, TBC1D22A, DNAJC9, ETFA, SOS1, FGF13,
PSMA5, SRPK1, NDRG3, COPB1, NUP210, FRRS1, HDAC1, TRIM24, SLC6A4, SCAND3, EIF1, NDUFAF2, NEMP1, DDIT4, ENPP3, NVL, RPL19, MEF2A, ANO10, EIF4G1, MTFR1, RCOR3, NBAS, ST6GAL1, OGT,
GPHN, NCALD, RERE, RPL22, XRN1, MYB, BCOR, CDK12, LARP1, PRPF40B, BPTF, AGPAT4, SLC7A6, ZNF106, PRKAR2B, TRA2A, MAP2K1, TENT2, ANKRD11, SRSF4, PCSK6, HLCS, WASL, RRP1B, YTHDC2,
ZNF654, QSER1, SUPT6H, PPP6R2, NCAPD3, TAF15, RAB2A, PCNX4, FLT1, COCH, PIR, HERC1, SMAP1, CFAP161, ABCC5, FOXN2, COA1, LBR, SCARB1, THADA, LTBP1, SKA2, NSMCE2, TPR, DHX36,
MED12, NUMB, GART, EXT1, MYO3B, UBE2R2, FAM168B, ALDH1A2, DNAJC5, SMARCA4, PPM1E, ADAM9, SNX3, KPNB1, MUSK, DMXL2, PTPN2, DYNC1H1, NUP214, BIRC6, LIMS1, VCL, PALS2, WWOX, LIN9,
FAF1, PHACTR4, ZFPM2, UIMC1, ACTN4, ZC3HC1, NDUFV1, SETX, GSK3B, RPS7, NUP133, RICTOR, H2BC15, PIAS1, TNFAIP8, RNF216, UBE4B, XPO5, CPSF1, ORC3, LARP4, EXOC6, B3GALNT2, TAF2, UBE2K,
PNPT1, ENTR1, PRRC2C, CNOT10, ZER1, ARID1B, RBM15, PPM1H, UGGT2, PDE8A, ACBD6, CBFA2T3, DDHD1, ELP2, TBP, FDPS, CNKSR3, TAF4B, ST3GAL2, LMBR1, NCOA3, KRT8, CABIN1, NOL9, KMT2A,
TFR2, WASF2, ANTXR2, FDFT1, NFE2, HSPA4L, RAD51B, ZKSCAN1, PLEKHM2, FANCM, KCTD20, RSF1, NGLY1, RELN, SFPQ, TMCC1, SLC39A11, ZNF518A, PDIA3, NCKAP1, VRK2, UBE3A, CMSS1, SSX2IP, SPTLC2,
MDM2, ACACA, PPIG, GDA, EPHB6, PCDH9, DDX17, PPIB, TTC3, CSNK1A1, SPECC1, CRPPA, RARS2, SETDB1, XPO1, AK1, ARL15, AOPEP, RBM14-RBM4, ERI3, NNT, GON4L, TMC6, MARCHF6, PEAK1,
PHF20, SLC25A37, SBNO2, NFX1, USP22, FKBP5, MBTD1, BSDC1, CLSPN, SLC20A2, HSP90AA1, CTDSPL2, CREBBP, DMXL1, SSBP3, MARCHF8, ACSS2, UBE2O, MBNL1, GBE1, METTL15, SMYD3, EIF3I, PHC3, HNRNPU,
NUP205, ADAMTS3, IFNGR2, SNX13, MAPK8, ELF2, ELOVL5, CAPN2, PCSK7, GUSB, TNIK, NF1, ATAD2, IPO5, ERO1B, TRAPPC10, PRPF40A, SYNGAP1, CDC45, CBFA2T2, KHSRP, PTBP2, MOB3B, PHKB, PIK3CB,
RREB1, TFCP2, STRN3, NUSAP1, RASA2, RBFOX2, BDP1, FOXJ3, PRDX4, VKORC1L1, NUBPL, CCDC57, SENP7, GMDS, MTMR12, PARPBP, RPN1, COMMD10, TANGO6, SLC25A33, HNRNPC, CSE1L, TYW1, SUSD6

Gene list: K562 INO-1001 100NM 24H
